# POLR3H

Organism: Homo sapiens
Source: Harmonizome dataset LINCS L1000 CMAP CRISPR Knockout Consensus Signatures
Set type: gene perturbation
Association: gene-gene associations by differential expression of gene A following perturbation of gene B
Measurement: gene expression by L1000 assay

polymerase (RNA) III (DNA directed) polypeptide H (22.9kD).  (NCBI Entrez Gene Database, 171568)

Increased expression (250):
TXNDC9, CXCL14, NNMT, PCNA, CRIP2, PCK1, VBP1, CDCA4, CXCL9, FABP1, LOX, DNAJA3, GINS1, NSL1, RPS27L, PLK1, SNRPG, LAPTM4B, CD320, ITGAE, APMAP, PSMD10, CLC, MT1F, AK4,
RPS5, CRBN, RPA3, AMIGO2, NTS, ALG5, PKM, LDOC1, S100A8, SLC3A1, CRLF1, CPS1, SERPINE2, SUPV3L1, PCCB, DEFA4, SIVA1, MT1X, GRIA2, MT1H, GBA3, AKR1C3, ID1, PRG2, MT1E,
COX7A2, ADAMDEC1, SNRPB, ENG, NXT1, YTHDF1, VCAM1, COMMD8, POLE2, GTF3A, HAMP, SSR4, GSTO1, TIA1, KLRB1, CA2, SMARCD2, FOLR1, SF3A2, PSMA6, ZNF544, PFDN4, SPCS3, SLC25A15, SMAD6,
PSRC1, CKAP2, VPS72, KLHL9, MT1G, FAM13A, LIMCH1, CCNB2, EXT1, POGLUT2, ELOVL6, TMEM165, POLR2E, DLGAP5, TIMM8B, GPX1, GZMK, CNOT7, CDC20, PIN1, OGFOD3, DEK, PBLD, MZT2A, BMI1,
RBX1, EVI2A, DCXR, KIF20A, CENPB, SUCLG1, COXFA4, NDUFB6, SLC38A1, FASN, MICU2, TMEM126B, GREM1, MT1HL1, ACAA2, RMI1, KCNS3, IGF2BP3, SAC3D1, CALR, RANBP1, CHMP4A, ANPEP, METTL5, SAMSN1,
ASF1A, HPF1, SLC37A4, PTPA, THYN1, MRPL2, NPM3, SNRPB2, CXADR, ERI2, NVL, MRPL57, FASTKD3, SOCS5, AKR7A2, CST7, MRPL58, CIAO3, PLIN2, PRKACB, TMX1, CKS2, HMGB3, LSM2, HOPX,
CBX3, OIP5, THOC6, CNIH4, HBD, NAA10, PHACTR2, DEFA5, ALDOA, MMADHC, SPOCK1, PRKCQ, GALNT1, HACD1, JUP, KLHDC3, L1CAM, ATRAID, ABCC4, BTBD1, ATG4B, CHMP6, ACKR3, GRHPR, GALNT7,
APIP, TMEM14B, P3H4, ADH5, MKKS, SIRT5, PMF1, POLB, ZBTB20, JCHAIN, TMEM14A, RWDD1, SH3BGRL, NAT2, NR1I2, RAB33A, SAP30, NUSAP1, FZD6, NT5DC2, RNF5, PLEKHF2, SEC23A, PRIM1, UFM1,
BIRC5, FASTKD1, ZNF329, SDF4, RPP40, CYBRD1, CCL19, HAT1, SREBF1, SLC25A11, UGT2A3, ARL2, AZF1, TECR, PAM16, TGDS, MCUR1, CRYM, ICE2, NMU, RCN2, SLC30A1, ABHD17A, NDUFAB1, CHI3L1,
UBL4A, ENTR1, SEMA4C, EXOSC8, TFR2, SLCO1B3, ZSCAN16, PLIN1, GPD1, PCLAF, NDUFA7, RPL36, POLR1D, RTL8C, MT1M, DLEU1, GTPBP8, FCN2, ICAM2, SLC27A5, EFEMP1, PTMS, ALDH1B1, GCAT, HSPA14

Decreased expression (249):
IFI27, DHRS2, MX1, RPS4Y1, SPATS2L, TUBB2A, HSPB8, CPE, EGR1, PTPRN2, MSMB, LEF1, PBX3, KLF6, STC1, KLF4, KCTD12, CXCL8, ATF3, EMP1, CDKN1A, IL1RN, SIRT3, RELB, FOSB,
SOBP, AHNAK, KLK11, EGR3, ARG2, TSPAN8, S100A10, AEBP1, OPN3, AGR2, TTC39A, IFI6, OAS2, TCAF1, IFI16, KRT19, PALLD, STEAP1, PEG10, BHLHE41, IFI44L, GFPT2, CTSK, LCN2, TACSTD2,
MLPH, CD99, GPM6B, COL6A3, SERPINA5, STK10, SAMD9, GADD45A, EGR2, KLK10, TUBB2B, CCL20, AKAP12, CCN2, JAK1, PARM1, CLDN7, PELI1, PAPSS2, UBE2L6, ZFP36, ISG20, PTN, CXCL2, EGFL6,
RASA4, LAMP3, GBP2, APOLD1, PMAIP1, NOTCH2, CD93, TAOK3, SPRR3, COL14A1, IFI44, TPBG, SPINK1, ETS1, LAMB3, TMPRSS11E, BAG3, OAS3, ADGRL2, CANT1, NLGN4X, BPGM, PNMA1, RGCC, JUN,
IRF9, INSR, RAB11FIP1, FMOD, SLC6A14, XPO7, EIF1AY, CXCL5, KIF2C, BMP7, CYP1B1, PI3, COG7, YBX3, SAT1, TCTA, EDNRA, RBM47, MCL1, CRYBG1, TFF1, TNFRSF21, NEBL, NCF2, HOMER1,
DDX10, SELL, EZR, ITPR1, UBE2H, OGN, KYNU, OAS1, ATP2A2, ACP3, VCL, PHLDA1, CCNA2, DDX11, AZGP1, MXRA5, GREB1, C5AR1, ALDH1A2, IL1A, ASAP1, FCGBP, SORL1, GLUL, APOD,
TSPYL5, CSGALNACT1, WNK1, NBPF10, TP53BP2, DUSP5, PARP12, NTRK2, ZNF589, AZIN1, PHLDA2, CNOT4, SELENOP, PPP4R3A, SERPINB2, FN1, S100A7, HMGCS1, PLAU, ELL2, TFF3, SERPINF1, SPTBN1, NAMPT, SPRR2B,
FRY, COL21A1, CSTA, ECPAS, AREG, PEG3, MARCKS, CALB1, RCBTB2, ADAR, CXCL1, RAB25, CELF2, ID4, GPC3, COL1A2, H2BC5, COCH, SERTAD2, RALBP1, PNMA8A, MYBPC1, ASCL1, SYNE3, TLR4,
KPNA4, CLDN8, RNF10, CDH1, SELE, PCSK5, COL15A1, HBEGF, MUC5B, SCNN1A, S100P, SERINC5, ARHGEF2, NOD2, ISG15, COL5A2, CHST15, RRAGD, FAXDC2, PLSCR1, EDNRB, CANX, FHL2, NID1, PDE4B,
CD14, CXCL3, GOLM1, CLIP1, IL1B, LRRN3, STC2, MAP4K4, CX3CL1, TNFSF10, CAPRIN2, DNMBP, RIPK2, ASNS, S100A11, TMEM176B, USP11, ITGAM, TTN, ATP6V1C1, CRISPLD2, PTGER4, LYST, JMJD1C

Link: https://ncbi.nlm.nih.gov/gene/171568
